Gene list: Canagliflozin_LS 180
Species: Homo sapiens
Database: Harmonizome dataset Tahoe Therapeutics Tahoe 100M Perturbation Atlas
Description: Canagliflozin perturbation in LS 180 cell line (Tahoe Therapeutics)
Set type: drug perturbation
Association: gene-drug perturbation associations by differential expression of gene following drug perturbation
Measurement: gene expression by RNA-seq

Increased expression (100):
FAT1, SPTBN1, EREG, VCL, PIGR, EEF1A1, CEMIP, MYH9, WAC, ANKRD11, AREG, PPP2R2A, CTNNB1, ZFAND3, HNRNPA1, RNF145, GMDS, RREB1, RBM39, MED13L, MDM2, HNRNPU, MYO1E, EWSR1, RPS12,
CCNL1, ITGB1, SRRM2, CD55, GPRC5A, PDLIM5, ISG15, VEGFA, EPS8, ARHGAP26, HNRNPA2B1, ESRP1, MCL1, DHX15, ACTN4, FNDC3B, RPL37, RPL7A, GRB10, MXD1, CTNNA1, RPL13A, RPL37A, USP53, LAMA4,
KDM3A, UBE2D3, FUBP1, VMP1, MACF1, PPP1R15A, EIF4G2, TRA2A, LMO7, FLNB, ANTXR2, GARS1, B2M, EIF4A2, PUM1, LPP, UBC, HSPA8, RPL11, SFPQ, RAB1A, KLF5, RPL21, RPL17-C18orf32, KDM6A,
HNRNPH1, H2AC6, PSME4, RPL31, SLC7A11, PICALM, GFPT1, DYRK1A, NCKAP1, TFG, SRSF1, ARGLU1, RPS3, DNAJC15, CSDE1, ZC3HAV1, EEF2, SETD5, RPL32, HBS1L, GPCPD1, CDC50A, MYO5B, HSPA9, CTBP2

Decreased expression (100):
HSP90B1, PTMA, GAPDH, HSPA5, ATP1B1, RPS6, HSPD1, SLC12A2, P4HA1, RPL35A, FTH1, KRT18, RPLP1, PDIA4, PDIA3, EZR, HSP90AB1, LOC112694756, ARHGAP5, DLG1, CD44, CD2AP, RRBP1, GCC2, ERO1A,
TAX1BP1, AHNAK, HMGB1, DSPP, CADPS, ERBIN, PERP, TNFRSF10B, RPL34, VDAC1, ANXA1, PTPRR, CENPF, ZBTB20, NALF1, CD46, RPLP0, ANKIB1, NPSR1, AGR2, POTEF, DSG2, ARL6IP1, GPHN, IRF2BP2,
PPIB, AKAP9, FOS, TMEM123, SCAF11, ALCAM, ANKHD1, NF1, NIPBL, FNBP1L, DYNC2I1, EMP1, BIRC6, S100A6, P4HB, ARHGAP32, GOLGB1, ESYT2, ATP11A, YBX1, CALM1, BPTF, EHBP1, CLOCK, FBXO32,
ROCK2, ZFP36L1, ERC2, KDM7A, KRT19, CALB1, GOLGA4, TBC1D5, MYL12A, NUCKS1, ITFG1, SUCLG2, YWHAB, MUC6, HDAC8, PHKB, NSD3, WDR45B, ANAPC5, BCAT1, MT2A, BMP7, ARPC2, ACSL4, RFX7
